CPC012 A375 6H-BRD-K90446118-10.0
Homo sapiens, Enrichr library LINCS L1000 Chem Pert

Set type: genes differentially expressed after treatment with a drug or compound
Resource: https://clue.io/

Up-regulated or higher (22):
ABCE1, ARID1A, ART1, ATP5MG, BRWD1, C6orf62, CAT, CCKAR, CCNC, COL10A1, COPZ2, DLK2, EDA2R, ETF1, ITSN1, OPLAH, PLXNA1, RFPL2, RFX1, RGS5, RPL18, TMEM267

Down-regulated or lower (10):
- PCLAF (PCNA clamp associated factor)
- CYP2A7 (cytochrome P450 family 2 subfamily A member 7)
- CNOT4 (CCR4-NOT transcription complex subunit 4)
- GFUS (GDP-L-fucose synthase)
- PTPN21 (protein tyrosine phosphatase non-receptor type 21)
- KIF14 (kinesin family member 14)
- ANO10 (anoctamin 10)
- HUS1 (HUS1 checkpoint clamp component)
- KRAS (KRas proto-oncogene, GTPase)
- ST8SIA3 (ST8 alpha-N-acetyl-neuraminide alpha-2,8-sialyltransferase 3)
